Organism: Homo sapiens
Source: Harmonizome dataset NIBR DRUG-seq U2OS MoA Box Gene Expression Profiles
Set type: drug perturbation
Association: gene-drug perturbation associations by differential expression of gene following drug perturbation
Measurement: gene expression by RNA-seq

Increased expression (11):
PRRX2 PSMD12 PPDPF TRMT112 SLC16A6 APRT TIMM44 BLOC1S1 ARHGEF25 SERP1 RNF181

Decreased expression (3):
JPT1 RPL11 PRRC2B

Gene set: AC-90-QA75_0.1uM
Dose=0.1uM, Benzenesulfonamide, 4-amino-3,5-dichloro- (Novartis, 89607)
Link: https://pubchem.ncbi.nlm.nih.gov/compound/89607
